Organism: Homo sapiens
Source: Harmonizome dataset LINCS L1000 CMAP Signatures of Differentially Expressed Genes for Small Molecules
Set type: small molecule perturbation
Association: gene-small molecule associations by differential expression of gene following small molecule perturbation
Measurement: gene expression by L1000 assay

Increased expression (15):
SERPINA1 ADM DPYD SLC2A3 LYN WEE1 ZFP36 DIPK1A SPEN POSTN GABRP GSTA1 EXT1 PDGFRA SGK1

Decreased expression (7):
- 1060P11.3
- ATF6 (activating transcription factor 6)
- CCND2 (cyclin D2)
- DNAJC12 (DnaJ heat shock protein family (Hsp40) member C12)
- INHBB (inhibin subunit beta B)
- MDK (midkine)
- SELENOP (selenoprotein P)

Gene set: BRD-A61470182_N-FORMYLMETHIONYLALANINE_MCF7_6.0_h_10.0_um
